Organism: Mus musculus
Source: Enrichr library Gene Perturbations from GEO
Set type: genes differentially expressed after knockdown, knockout, mutation or overexpression of the named gene
Resource: http://www.ncbi.nlm.nih.gov/geo/

Up-regulated or higher (295):
0610005C13Rik, 3000002C10Rik, Abcb11, Acaa1a, Acaa1b, Acaa2, Acadvl, Acat3, Aco2, Acot13, Adh1, Adss1, Afm, Agmat, Agt, Agxt, Ahcy, Ahsg, Alb, Aldh1l1, Aldh2, Aldoa, Aldob, Ambp, Ang,
Ang4, Angptl3, Apoc2, Apof, Apoh, Aqp1, Por, Asgr1, Asgr2, Aspg, Ass1, Tat, Atp5f1a, Atp5f1b, Atp5f1c, Atp5f1d, Atp5mc1, Atp5mc2, Atp5pb, Atp5pd, Atp5pf, Atp5po, B2m, Bckdha, Bdh1,
Bphl, Cd5l, Cdo1, Cfb, Chchd10, Chchd2, Cisd1, Clta, Clu, Cmtm8, Cnppd1, Col18a1, Cox17, Cox4i1, Cox5a, Cox5b, Cox6a1, Cox7a1, Cox8a, Ctsb, Ctsl, Cxcl12, Cyc1, Cyp2a22, Cyp2a4,
Cyp2b13, Cyp2b9, Cyp2c70, Cyp2d12, Cyp2d26, Cyp2e1, Cyp4a14, Cyp4f15, Dbp, Ddit4, Ddt, Dgat2, Dhrs7, Gpt, Ech1, Echdc3, Echs1, Eci2, Eef1a1, Elovl5, Errfi1, Etfa, Etfb, F10, F2,
F7, Fads2, Fah, Fasn, Fbp1, Fga, Fgg, Fmo3, Fmo5, Ftcd, Fth1, Gabarapl1, Gadd45g, Galk1, Gamt, Gcat, Rgs16, Galt, Glrx5, Gls2, Gnmt, Gpi1, Gpx1, Grn, Gstt2,
Gys2, H1f10, H2-D1, H2-K1, H2-M2, H2-Q1, H2-Q10, H2-Q2, H2-Q4, H2-Q5, H2-Q7, H2-T23, H2az2, Hal, Hamp, Hamp2, Hebp1, Herpud1, Hgfac, Hp, Hpd, Hpn, Hpx, Hs6st1, Hsd17b6,
Hspd1, Hyi, Idh3b, Ifitm3, Igfbp1, Igfbp2, Igtp, Il11ra1, Inmt, Itih3, Itih4, Itm2b, Bri3, Jkamp, Jund, Khk, Khsrp, Klf2, Kng1, Kyat3, Lars2, Lsr, Lyz2, Macrod1, Maob,
Gckr, MARC2, Mat1a, Mbl2, Mfsd2a, Mif, Mknk2, Morf4l1, Mrpl12, Mrpl45, Mrpl51, Mst1, Mt1, Mt2, Psap, Nadk, Nat8f1, Ndrg2, Ndufa5, Ndufa7, Ndufa9, Ndufb10, Ndufb11, Ndufb4, Ndufb6,
Ndufb7, Ndufb8, Ndufb9, Ndufc2, Ndufs7, Nfkbia, Hrg, Nrn1, Nudt19, Pabpc1, Pah, Paox, Pck1, Pcyt2, Pecr, Pemt, Pgm2, Phb2, Plpp3, Ppp1r3g, Proc, Prodh, Prodh2, Prxl2a, Prxl2b,
Psmb10, Psmb4, Psmb8, Psme1, Ptms, Pxmp2, Qdpr, Rarres2, Rdh5, Rdh7, Rnase4, Rnaset2b, Rpl7a, Rpl8, Rpl9, Rps2, Rsrp1, Saa1, Saa2, Sardh, Sds, Sc5d, Scap, Scd1, Sdhb,
Sdhc, Serpina1b, Serpina1e, Serpina6, Serpinc1, Serpinf2, Serping1, Sirt3, Slc10a1, Slc25a5, Slc27a5, Slc38a3, Sod2, Sqor, Srebf1, St3gal5, Suclg1, Sult1a1, Sult1c2, Sult1d1, Sult2a2, Tfam, Tm4sf4, Tmbim6, Tmem50a,
Tmem53, Tmsb4x, Trf, Ubb, Ubc, Uba52, Ugt1a6b, Uox, Upp2, Uqcr10, Uqcr11, Uqcrc1, Uqcrfs1, Uqcrh, Uroc1, Vdac1, Vkorc1, Vtn, Zfpm1, Zkscan17

Down-regulated or lower (305):
Marco, Slc35b1, Inhca, Selenok, Polr2l, Enho, C8b, Plin2, Pomp, Abcg2, Slc4a9, Psmb6, Krtap4-6, Apoc1, Cyp3a11, Cyp4f14, Rpl27, Alas1, Cyp2c37, Grhpr, Nnmt, Keg1, Cyp2f2, Abcd3, Rpl30,
Adh4, Mup4, Orm1, Pcx, Pygl, Gpx4, Sult2a8, Ptprz1, Glyat, Psmb5, Pnpla7, Rpl22l1, Gsta3, Akr1c14, Lonp2, Serpina3j, Gale, Apon, Creld2, Gcdh, Cfi, Angptl4, Iigp1, Hba-a2, Hspa5,
Cyp3a16, Oat, Prdx1, Aox1, Krt18, Prdx4, Ugt3a1, Snap47, Sem1, Mcm10, Idi1, Rpl22, Mrpl20, Hsd3b7, Tdo2, Fetub, Leap2, Msmo1, Saa4, Crot, Ugt2b37, Lect2, Naa38, Dbi, Apoa1,
Sec61g, Mbl1, Ephx1, H2-T10, G0s2, Hba-a1, Rpl36al, Rpl36a, Apob, Mug2, Cpt2, Iscu, Rgn, Cfh, Cycs, Akr1a1, Cyp3a44, Serpina3m, Cyp2c23, C4bp, Bhmt, Ugt2b38, Aldh1a1, Fabp2, Upb1, Mug1,
Ldha, Rbp4, Hao1, Ppib, Fabp1, Srp9, Atp6v1f, Ttc39c, Egfr, Creg1, Atp5mk, Hsd17b4, Sqstm1, Fam25a, Lamp2, Mup1, Suox, Apoc3, Mup5, Orm2, Hsp90b1, Rpn1, Csad, Scp2, Cpb2,
Ces1e, Plg, C8g, A430005L14Rik, Atp5f1e, Erp29, Anapc13, Timm8b, Uqcrq, H2ac20, Txn1, Gchfr, Dhcr24, Ces1f, Akr1c6, Uqcrb, Rpl34, Tmem205, Glo1, C8a, Fgb, Gstk1, Trp53inp2, Wbp1, Pon1,
Rab5if, Rpl23a, Ttpa, G6pc1, Clec2d, Gstm2, Dnajb11, S100a10, Alas2, Ugt2b5, Ugdh, Tmem37, Abcg5, Ugt3a2, Serpinf1, Rack1, Rpl12, Etnppl, Rplp1, Gm6607, Coxfa4, Ndufb2, Selenop, Tmem208, Rpl38,
Echdc2, Rpl41, Krt8, Rpl11, Adipor2, Aurkaip1, Sord, Rps27, F11, Tgoln1, Ca3, Slc39a4, Ssr4, Cox7a2, Wfdc21, C3, Cyp3a41a, Sdr42e1, Apoc4, Akr1c20, Cyp2c29, Msrb1, Cyp2d9, Calm2, Hint1,
Rps14, Aqp8, Gstm3, Ces1g, Nsmf, Dio1, Acadm, mt-Co2, Gps1, Serpina1d, Rplp0, Dcaf11, Crip2, Gstp1, Epb41l4b, Gcgr, Rpl5, Sqle, Mup3, Hmgcs1, Cib1, Hsd17b2, Sult3a1, Rpl39, Rida,
Mettl26, Ftl1, Tspan31, Rpl37a, Romo1, Baat, Gpd1, Rps20, Acox2, Nudt7, Cp, Rps7, Cnih1, Nmi, Apoa5, Gstm1, Acsm1, Gsta1, Ugt2b35, Ces3b, Mrps28, Selenbp2, Tuba1c, Rpl13a, Osgin1,
Thyn1, Psen2, Acsl1, Comt, Tnfaip8l1, Hnf1a, Bkgd, Serpina3k, Abcc3, Mgst1, Rpl26, Pigt, Sec14l4, Amy1, Ugt2b1, Rps27l, Hsp90aa1, Rps8, Hmbs, Cox14, Fpgs, Apoa4, Mrpl33, Ces1c, Ifi27,
Nme2, Mtarc1, Sec61b, Aldh1a7, Iftap, Acat1, Hbb-bt, Rpl15, Apoe, Acbd4, P4hb, Hacd3, Cyp3a25, Azgp1, Cyp2d10, Cmbl, Slc22a1, Pgrmc1, Rps27a, Erg28, Atf5, Stard10, Cyp2a12, Derl2, Acox1,
Rps17, Ctsh, Akr1c19, Myl6

Gene list: Nfe2l2 KO mouse GSE35124 sample 2151
Study: GSE35124
